Carmustine-16 mg/kg in Corn Oil-Rat-Liver-3d
Rattus norvegicus, Enrichr library DrugMatrix

Set type: genes differentially expressed in rat or human cells and tissues after a compound
Resource: https://ntp.niehs.nih.gov/drugmatrix/

Up-regulated or higher (299):
A2m, Abcb11, Abcc3, Acaa1b, Acsl4, Acta2, Adprs, Akr1a1, Akr7a3, Alb, Ammecr1l, Ap2m1, Apcs, Apoa1, Apoa5, Arf4, Arl2bp, Atp5mc3, Atp5pb, Atp6ap2, Atp6v1c1, Bri3, Bsg, Btg2, Bzw1,
C13h1orf115, C18h18orf32, C1qbp, C4bpa, C4bpb, C5h1orf50, C9, Ca8, Calm2, Canx, Cavin3, Ccl6, Ccng1, Cd302, Cd63, Cd74, Cdc42, Cdh1, Cdkn1a, Cdv3l1, CES5, Cfi, Cfl1, Cib1, Cideb,
Cldn3, Cln6, Clu, Coa5, Col4a1, Copa, Copb2, Cops4, Cops9, Cp, Cpne3, Cr1l, Creg1, Cryba4, Cstb, Ctsl, Cxadr, Cxcl9, Cyp2c22, Cyp51, Dctpp1, Ddx1, Ddx6, Degs1, Diaph1,
Uox, Dnpep, Dpp4, Dpys, Dsp, Dusp3, Eef2, Lbp, Eif2s1, Eif3g, Eif4a1, Eif4ebp1, Eif5, Emc10, Enc1, Epb41l5, Epcam, Ephx1, Etf1, Exosc4, F5, Fabp7, Fam98a, Fcgr3a, Fkbp11,
Fkbp1a, Fmo5, Fth1, G3bp2, Gars1, Gda, Glyatl2, Gnb1, Golga7, Gpnmb, Grpel1, Gsap, Gsta2, Gstm1, Gstt3, Guk1, Herpud1, HIST1H4B, Hmgn1, Hmox1, Hp, Hprt1, Hsd3b7, Hspa8, Hspb8,
Igfbp2, Isyna1, Itih3, Itih4, Itpa, Ivns1abp, Jade1, Jak3, Klf9, Pnp, Lamp1, Laptm4b, Lcat, Lcn2, Lgals3, Lgals3bp, Lman1, LOC100912041, Lsr, Lyve1, Marchf6, Mat2b, Mgmt, Minpp1, Mmp15,
Mpnd, Mrfap1, Mrpl17, Mrpl43, Mrps12, Mrps24, Mvk, Myadm, Myh9, Ncl-ps1, Ndufa5, Ndufb11, Nedd8, Nek6, Nfe2l2, Cbfb, Nherf1, Npc2, Npm1, Nqo1, Nrbp2, Nsun2, Nudt21, Orm1, Osbpl9,
Pcolce, Pdia3, Pdia5, Pdlim1, Pemt, Pgam1, Pgrmc1, Phlda3, Pitpnb, Pkp2, Pla1a, Plac8, Plau, Plin3, Plpp2, Pnpla2, Pold4, Polr2i, Ppp1ca, Ppp2ca, Ppp2r1b, Proc, Prps1, Psma4, Psma6,
Psmb10, Psmb3, Psmb9, Psmd4, Psme1, Psme2, Pttg1ip, Pxmp4, Rab11a, Rack1, Rarres2, RGD1561181, RGD1563521, RGD1564906, Rhoc, Rhog, Rnf10, Rpl10, Rpl10a, Rpl12, Rpl18, Rps11, Rps20, Rps3a, Rps6,
Rraga, RT1-Da, S100a16, S100a4, Sar1b, Sc5d, Scarb1, Sec11a, Selenof, Selenow, Serpina10, Serpina11, Serpina3n, Serping1, Sf3b2, Shfl, Skap2, Slc22a18, Slc25a10, Slc2a2, Slc3a2, Slc40a1, Slc4a4, Snw1, Snx5,
Sod2, Spcs3, Sptbn1, Srsf5, Srxn1, Ssr2, Stap2, Stat3, Stt3b, Sub1, Sult1e1, Swi5, Tagln2, Tcp1, Thada, Tjp1, Tjp2, Tm4sf4, Tmed10, Tmed7, Tmed9, Tmem176a, Tmem256, Tnfrsf12a, Tprg1l,
Ttc1, Tuba1b, Tubb4b, Tubb5, Txn1, Txnip, Tyrobp, Ube2b, Ube2g2, Ube2z, Ubl4a, Unc50, Urah, Use1, Uso1, Usp5, Vdac2, Vps29, Vps9d1, Wbp2, Xylb, Yipf1, Yipf5, Ywhah

Down-regulated or lower (301):
Sdc2, Serpind1, Mtch2, Csad, Nme2, Ndufs2, LOC120101643, Tpsb2, Atp5mc1, Tmem150a, Prph, Emc2, Nr1h4, Slc22a7, Mrpl15, G6pc1, Clpx, Arhgef19, Stard10, Bkgd, Dgat2, Ddc, Ldha, Enpp3, Fads1,
Pcca, Ahcy, Hal, Aox1, Upb1, Lrpprc, Hspb3, Mrps23, Fabp1, Sert1, Asgr1, Zfp36l1, Grhpr, Dhtkd1, Ppp4r3a, Akr1c14, Mtarc2, Hmga2, Cmbl, Atp5mf, Nipsnap1, Baat, Ethe1, Rnase4, Cyp3a18,
Aldh3a2, Dhrs3, Crem, Nit2, Tacr1, Azgp1, Vkorc1, Otc, Rps17, Auh, Ndufb7, Pah, Pck1, Slc37a4, Rpl35a, Sult1a1, Tst, Ppdpf, Pdcd2, Ang, Ndufa3, Ghdc, Smad5, Avpr1a, Kank1,
Tsc22d1, Rcbtb2, Os9, Carhsp1, Bmal1, Abat, Sdf4, Maob, Sult2a1, Apoc1, Rpl32, Aadac, Lipc, Prdx1, Dpyd, Dio1, Cth, Slpi, Prkd3, Cdo1, Park7, Dnase1l3, Pigr, Gnmt, Adtrp,
Mrps5, Pklr, Cyp2e1, Serpina3m, Rida, Emc3, Psmb4, Hadhb, Fh, Retsat, Fads2, Vegfa, Hrg, Prodh2, Esd, Crot, Sdhb, Gck, Echdc2, Pgk1, Sigmar1, Ebp, Serpina3c, Trap1, Apoa2,
C3, Cxcl12, Etfb, Ndufb5, Acox1, Ran, Txndc15, Ldhal1, Insig2, Cyp3a23-3a1, Atf3, Hsd17b6, Hacl1, Plg, Aadat, Acat1, Oaf, Ehhadh, Slc19a2, Acadl, Scp2, Eef1b2, Slc6a13, Mdh2, Rps8,
Sdhd, Asgr2, Popdc2, Echdc1, Atp5po, Cept1, Lypla1, Agpat2, Cd14, Kcna2, Uqcrc2, Ctdsp1, Mpc1, Plbd1, Rps19, Gbe1, Gjb1, Ndufb10, SULT1C1, Mrps35, Rpl6, Mbl1, Uqcrh, Ftcd, Fmo1,
Inhbe, Cisd1, Agt, Acly, Snrnp25, Ndufv2, Kmo, Srd5a1, Nlgn2, Rdh7, Nr1h3, Ibsp, Cbs, Cyb5a, Eci3, Depp1, Pabir1, Hibadh, Acox2, Osgin1, Fetub, Pgap6, Me1, Smpd1, Gamt,
Ces1e, Fah, Dcxr, RGD1565157, Mtarc1, Vps51, Mgst1, Comt, Mif, Sod1, Fbxo9, Abca8a, Ppp1r3c, Slco1a1, Macrod1, Pon1, Amacr, Tmbim6, Adh1c, Nrep, Alad, Fbp1, Slc10a1, Cyp2c6, Reep6,
Ca5a, Apoe, Msmo1, Selenbp1, Bckdhb, Kynu, Dram2, Igfbp3, Cyp2a2, Cdc50a, Pts, Decr1, Acss2, Pecr, Ces1c, Adh4, Tpt1, G0s2, Mst1, Dapk1, Cyp2c11, Hadh, Map2k5, RGD1565889, Cyp1a2,
F10, Gckr, Aldh6a1, Cpq, Perp, Fasn, Suclg1, Rrp7a, Hebp1, Atp5f1c, Abcc6, Lhpp, Ttn, Nsdhl, Glod5, Ephx2, Khk, Pxmp2, Isca2, Slco2b1, Pgrmc2, Enpep, Acadm, Fahd2a, Timm10,
Adora3, Fgb, Cox7b, Chchd3, Cyp4f6, Cpb2, Akr1d1, Acsl1, Irak1, Mcee, Hspa5, Hao2, Ca3, Cyp7a1, Atp5f1a, Ctsc, Stac3, Ppa1, Galnt11, Msrb1, Ugp2, Gc, Pnrc1, Vtn, Gucy1b2,
Ivd
